Gene set: WDR37
Species: Homo sapiens
Database: Enrichr library LINCS L1000 CRISPR KO Consensus Sigs
Set type: genes differentially expressed after knockdown, knockout, mutation or overexpression of the named gene
Resource: https://maayanlab.cloud/sigcom-lincs/#/Download

Up-regulated or higher (244):
ABCC4, ABCG1, ACSM3, ACTA1, ADAMTS1, ADARB1, ADCY9, ADGRG6, ADIRF, AGR2, AGRN, AKAP9, AMIGO2, AMOTL2, ANKRD28, ANO10, ARG2, ARHGAP29, ASB9, ASNS, ATP10D, ATP2A2, ATXN7, BASP1, BCAP31,
BEX3, BIRC3, BPHL, CAV1, CCL19, CCN1, CD40, CD46, CD55, CEACAM6, CEP350, CGA, CHAC1, CHP1, CILP, CITED2, CKB, CLDN1, CLGN, CNIH4, COL4A5, CRISP3, CSAD, CTBP2, CUX1,
CXCL10, CXCL11, CXCL13, CXCL9, DCLK1, DDAH1, DDX3X, DEGS1, DLC1, DNAJA3, DOCK9, DRAM1, DST, DUSP10, DYNLT1, EEF1A2, EIF1AX, ENO3, EPCAM, ESF1, ESRP2, EXT1, FAM13A, FBP1, FBXO28,
FILIP1L, FLRT3, FNDC3A, FRY, FST, FYCO1, GATA6, GBP2, GCH1, GEM, GNA11, GPNMB, GPRASP1, GSE1, GSTA1, GULP1, HABP2, HAL, HIC2, HOPX, HOXC6, HSPA4L, HSPB8, HTATIP2, ID1,
IDO1, IL32, INPP4B, IRS2, ISG15, KCNJ15, KDM6A, KLHL41, KRT18, LAMB1, LAMC1, LIMA1, LPCAT1, LUC7L3, LUM, MACF1, MAF, MAOA, MAP3K5, MAP7, MBNL2, MEST, MICAL2, MITF, MLLT3,
MORC4, MTCL1, MTO1, MYBL1, MYL1, NBPF10, NELL2, NFATC3, NFE2L3, NKX2-1, NOTCH2NLA, NRP1, NUAK1, NUPR1, NVL, ODC1, ORC1, OSR2, P3H2, PALLD, PAWR, PCK1, PCSK6, PDE10A, PDGFC,
PFKM, PHACTR2, PHTF2, PIEZO1, PIGA, PKD2, PLAAT3, PLEKHA5, PLEKHM1, PLS3, POLG2, PPARG, PRAME, PRG4, PRKCZ, PROCR, PRP4K, PTK2, PTPN13, RAB3GAP2, RBPJ, RBPMS, RCAN2, RFTN1, RGS13,
RHOBTB3, RHOD, RPS6KA5, RTN2, SAMD4A, SCAF4, SEMA3C, SERPING1, SETD5, SFRP4, SFTPB, SIDT2, SIK1, SLC27A2, SLC38A1, SLC38A2, SLC38A4, SLC3A1, SLC6A8, SLC7A5, SLCO3A1, SLCO4A1, SMC1A, SOCS1, SPAG9,
SPINK1, SRPK1, STK26, STS, STX3, SUCO, SULT1C2, SVIL, SYNE1, SYNE2, SYNGR3, SYNJ2, TAP1, TATDN2, TBX3, TCAF1, TFF3, TFPI2, TIMM22, TIMP1, TJP2, TNNC2, TNNI2, TOPORS, TOX3,
TPP2, TRHDE, TRIB3, TTN, TUFT1, UBA1, UBR2, USP9X, VAMP8, VNN1, VPS13A, WASL, ZDHHC11, ZEB1, ZFPM2, ZNF12, ZNF638, ZNF83, ZNF84

Down-regulated or lower (245):
STK10, RARRES1, TNFSF10, AZIN1, CDH2, STMN2, NTRK2, CD177, NXT2, CLDN8, SEC14L2, CD14, AKAP12, SLPI, COX7A1, PLP1, CYBB, CHI3L1, EEF1D, SLC39A4, TGFBI, LAIR1, CRK, TREM2, MT1H,
CTNNB1, EPHB2, HMMR, TCEA1, PF4, GPR183, SERPINA1, DHDDS, KDM5D, NRN1, IQGAP2, FOXG1, ALOX5, RPS4Y1, CCNB2, SMCO4, DDX3Y, KLK6, SIRT3, RBBP4, GGH, SLC35E3, RGS10, PTN, CRABP2,
SLC35A5, MFNG, FCGRT, SDC2, DHRS3, FAM107A, SASH3, CD53, LST1, GPM6B, SORBS1, GLUL, DIRAS3, PTDSS1, IGLL1, RBP1, CSTA, CEACAM7, ST6GAL1, CYC1, ICAM2, ADA2, VSNL1, IRF2, TMEM176A,
OLFML3, PTPRN2, TMEM255A, SNCA, CRABP1, ZFP36L2, MME, TNFSF13, USP7, KRT15, CD200, PPP2R2B, ANXA1, SERPINB9, LY86, BBOX1, CD93, CTSZ, GABRP, CXCL8, CHODL, EYA2, IL1B, NEBL, CD38,
MIA, OLFM4, HCLS1, CX3CR1, ENG, BHLHE41, YWHAE, SPON1, CXCR4, NCAM1, MAL, NCAN, KRT6A, MUC5AC, SCRG1, CCNB1, PUF60, WWOX, MNDA, S100A7, MARCKSL1, HSPA14, UCP2, GMFG, IFITM2,
LCP2, DOK5, MT1X, SELL, YIPF5, EIF5A, ADD3, CX3CL1, SELENOT, NIPSNAP2, PDE4B, ZDHHC6, TMEM45A, ATG3, MBD2, SUMO3, SPTBN1, A2M, LAPTM5, ID4, SRPX2, NPTX2, LSM1, LY6D, KRT5,
PLSCR1, SPINK5, PLAC8, HNRNPH1, IKZF1, AIF1, RAG1, S100B, CD300A, FABP7, NME4, SF3A2, PCP4, TIMP4, CPQ, SATB2, ANOS1, POLE2, FPR1, TF, TNFRSF1B, PI3, CHST7, LTF, CFI,
LPL, S100A8, GNG7, DHRS9, SELENOP, FXYD5, OXTR, S100A9, GPX1, MDK, LGALS3, PCDH9, EIF1AY, AQP9, PRKCB, PRDX3, UGT2B28, APOC2, CLMN, BAALC, GYPC, CLDN5, MOXD1, FGF1, RELN,
KRT14, STEAP1, TXNL1, GOLT1B, PTX3, MT3, OPHN1, CHPT1, LCN2, ATP1A2, ASPH, RGS1, RUBCNL, BCL2A1, ADORA3, PLEKHO2, ALDH3B2, SLC7A11, HEY1, GLOD4, ENOPH1, FAM171A1, CXCL12, CHCHD7, SNX11,
MARCKS, FCGBP, GNAS, CSPG5, HBB, RNASE6, FABP5, PADI2, SPRR3, RBM3, PMP2, MT1E, APOC1, CHL1, GPRC5B, MRPS28, DNTT, EMP1, ELOVL2, CYBA
